Organism: Homo sapiens
Source: Enrichr library RummaGEO DrugPerturbations 2025
Set type: genes differentially expressed after treatment with a drug or compound
Resource: https://rummageo.com/

Up-regulated or higher (737):
IL16 RAB37 GALNS TNIP2 NAV3 CRAT PCSK7 SCARF2 ENPP3 SFTPA2 DNASE1 BMP8B RSPO4 PON2 PAFAH2 NOL4L DIRAS3 MYO15B CERK ZIM3 PTPRJ HECTD1 SNRNP25 APLP2 ST3GAL6
CCDC88B CROT CYB5A BDH1 MAP3K3 PCDHGA11 DPEP2 DOCK4 SOS1 MATCAP1 SPOPL ADA2 ARHGEF10 KRCC1 MLC1 HACD4 PM20D2 GXYLT2 PCNX4 FAM135B ABTB1 PLAC8 PRKACB KCNA3 SUPT5H
TBC1D2 TSPAN14 BCL2L11 SLC31A2 HIPK1 WASHC2C PINK1 SHQ1 ANKRD44 ARHGEF18 LRRK2 FOXF2 GM2A ZDHHC20 SSBP2 PDE3B BBS2 ZNF317 OR6C6 ZNF761 TLR5 FNIP2 SSX2IP BPI PCYOX1L
SH3BGRL ZBTB45 RNASE3 FAABTP SIGLEC14 KCNJ2 RRBP1 H2BW2 NLRC5 GLYAT ZNF225 ERLIN1 NDRG1 APAF1 AKR7A2 NBEAL2 PHKB SLC25A42 SEL1L ABCB10 MXD4 ITGB7 TANC1 DAPK3 TASL
FSTL5 TLR2 CPVL ZFP14 SLC45A4 NUDT7 LAPTM5 PBX2 TENT5A AP3M2 ALCAM TMEM50B LPIN2 BMPR2 SNX11 MMP28 FAM135A KCTD18 ANAPC2 DDOST MYSM1 MFN1 FCGRT SNX3 DAG1
BMP2 ZNF488 CEACAM4 ATP6V1C2 C16orf96 COL18A1 ENTPD4 TRIQK PRLR TNFSF13B FAM43A SLC12A2 NOCT MT1X NAIP RXRA ERP29 SERPINB8 LAMP1 CES1 DYNLT5 SCGB2B2 KCNQ3 KBTBD11 HSD17B4
HADHB BTG1 MRTFB SIRPB1 IQSEC2 UNC13D GLIPR2 EXT2 DOCK5 ATRN ATP6V0D1 CXCR2 LGR4 TMEM63C PTPN2 USP20 PTPN4 NOTCH2NLC MTMR4 PROC KLHL22 SPNS3 CLCN7 ZNF160 ZEB1
TPM1 DNAJC5 ANKRD22 CILP2 ARSD ZNF641 CACNG4 ZNF185 EXD2 PM20D1 SERPINB10 PLCL2 ALS2 THBS4 TSGA10 MS4A6A ZNF385A TTC7A RPL36A ALDH3B1 PRSS12 CCDC122 SRPX UPK3A SELENON
TJP2 GALNT2 KCTD12 CCNA1 ABCA5 CTSG KIF3B PCDHB14 UXS1 CCDC39 CLEC12A OFD1 NR2F2 SLC2A11 WIPI1 MS4A4E G6PC1 KCNJ12 SCML2 MT1F PRRG4 SLAMF9 TUSC1 GALNT15 SEMA6B
RALGAPA2 IQGAP2 FGL2 HOMER2 COL4A1 SIGLEC6 MPPE1 CACNA2D3 CCDC112 SOWAHD GRIPAP1 ARID5B MS4A3 ACP6 OCRL PADI2 MEFV FRMD3 CD93 ABHD10 KIAA0319L SPART ASAH1 ORAI3 TTYH2
FCN1 IGSF6 MGST1 NCALD MEPCE IFT57 NCOA4 CALR ZNF845 TDRD7 TXNDC16 SLC25A20 ARL11 ZNF8 ZNF680 IL13RA1 NHSL2 UBL4A ELANE SMCHD1 PLXNB1 CEP19 MFSD1 INTS8 MPZ
IMPA2 ANKK1 NHERF1 NAGPA GUSB CTNNBIP1 KLF3 SMTN EDEM2 STIM2 PIWIL4 MANBA SEZ6L2 INTU MIS18BP1 GANC C2orf72 ZNF808 PPID P2RY2 B4GALT5 WDFY2 COPG2 LPXN SLC8A1
MLXIP PSEN1 IRX3 PCSK6 ATP6V1A CMPK1 MEGF9 MYO1F EFHC1 ZNF28 RET TLR6 TLE4 NACC2 TRIM68 NR1I2 KCNS3 AXDND1 TMOD2 ARHGEF11 GAPT ANKRD18A LMLN GNAI2 MAP2K6
BEGAIN SYCP2L PTPN3 FGR LYZ KCNAB2 PDK3 THBS3 PRKCB ACTR5 PIP4P2 CEBPD AGPAT1 VIT STX3 MIMS2 POU4F1 OR2C1 ITM2C RGS18 SLC22A15 GPR160 FUCA2 ZNF772 CLCF1
GABRB3 ARLN DAPP1 POMGNT2 VPS18 SLC9B2 ABCA7 PRICKLE1 TNN CHFR ZFHX3 CEP162 MGAT4A TPRG1L EMC10 LPAR4 WNT7B SIRPB2 CORO2A HGSNAT NFAM1 NUDT16 CTSA SLC2A13 P2RY6
FAM219A TSPOAP1 SLC25A35 BSG EIF4EBP2 NFE2 ZNF554 ATXN1 ITGAV OSTM1 FMO5 RGS12 SECISBP2L ELOVL2 HDAC6 ZDHHC24 MICAL2 VPS35L ATP6V0E2 PTGDS DCBLD2 CD244 SERPINB2 OR2J3 CCNYL1
GDE1 IGF1R LIPE MVB12B PFDN5 C1orf162 CSNK1G2 PGLS ZNF569 TOM1L2 CCDC159 PMFBP1 TRHDE TRAPPC1 ZNF224 CPT1A COLGALT1 DOK7 ZNF605 ZNF438 SHISA2 DNASE2 SAMHD1 CD302 RAB5C
SKAP2 NAGA HSPA4L EEPD1 ACTRT3 PECAM1 MAPK14 TYK2 GALNT3 AP1M1 TTC14 HEXD ZNF275 PACS2 RALGAPB ZDHHC23 BAX ELOVL3 MT2A RIC8B STX11 LAPTM4A SLC44A1 PTPRB LRRC1
CLASP2 CITED4 SPIDR HLA-A ARHGAP1 ZNF134 DMXL2 ZNF614 HMGN3 UBB GNS GOLGA7 KRABD2 RCOR1 TMEM205 ADCK1 TFEC LRTM1 NOXA1 IRX5 NME8 FAM234B KCNK13 SESN3 ZNF888
TET2 JARID2 MBNL3 DAB2 CCDC149 HEXA SLC15A4 CTSD NOD2 CSGALNACT1 GGA2 GCA ASRGL1 PPT1 ZNF333 RYR2 PBXIP1 RAB27A OLR1 MMP24OS TRPV6 ZNF84 ARHGAP25 ZBED11 ZNF613
CRYM CHI3L1 SBDS SLC46A3 PRKCA ARPC1B HHLA2 SLC35A1 IL6R CYBA SLC39A11 SLC36A1 CDC42BPB PHAF1 CFLAR NAGK ILDR2 PTAFR KCTD20 GLIPR1 JAML LAMP2 SPPL2B MS4A4A RNASE6
SGK3 GALNT6 ATP2B1 CD84 QSOX1 SCX AZU1 ZEB2 KDM2B MCEMP1 MMAB SLC27A5 GPR141 MARCO SOX13 TGFBR1 SLC16A14 BMAL2 MNDA ADAMTS1 ARRB2 PLXND1 ATP9B ZNF302 IQCE
NBPF19 FER AP4B1 FYRD1 RNF166 PRSS57 SWSAP1 TTPAL IFT27 SPINT2 KCNH8 CCR2 MSRB1 ITGA4 CSGALNACT2 KIDINS220 SEC16B SORL1 CEP164 CD101 ALAD IL17RA ANO9 IRS2 NXF3
CFAP44 LYST MGMT TUBGCP6 ABTB2 IFI30 SYNPO ZDHHC2 GNPTG CD38 LIN7A ZFYVE26 CYBB CEP192 ZMAT1 CRYBG3 EFNB1 GRN CASZ1 TMOD1 ALDH4A1 SDCBP PAQR8 AOAH AZIN1
SLC8B1 DAGLA CTSO LAMP5 ZBTB16 ZNF710 PRCP ZNF205 ZNF91 ATP8B3 ZNF83 SWAP70 HDAC4 DGCR2 JMJD7-PLA2G4B S1PR3 MYO9B PIK3CB FAAP100 FUCA1 ZNF350 PRAM1 PSTPIP1 BLVRA ERN1
BCL11B OLFML3 HRH4 PEAK3 PPP1R21 TRIM36 SLC49A4 GAB3 CREG1 DUSP18 PLD4 CELSR1 AIF1 ZGPAT ZNF417 PTCH1 ANXA1 TTC23 AMPH ZMYND8 DNAJC10 CPM ARHGAP27 CD68 EMILIN2
KCP RNF150 ORMDL1 PLPPR3 MT1G EVI5L LMO4 INIP TMEM250 TRIM14 CLPTM1 GZMH KIAA0930 ZNF557 RHPN1 MTURN PRTN3 TPCN1 RAB3D ACSM3 PCDHA6 APP HAL DGKI CST3
C3 FTL BRF1 FHIP1B CHORDC1 PLPPR2 CAPN3 SLC22A4 CEBPE ABHD12 TMEM170B SERINC5 PDXDC1 ANKRD12 LSP1 DOC2A TRIM24 SERPINB1 TEX2 CLTCL1 TCFL5 PROSER1 ZNF566 OPA3 GPR162
SPACA3 GNL3L LEPROT CYP1B1 CRTC1 PEPD RABAC1 BASP1 BRPF3 SRPK1 TFE3 HARBI1 ZNF717 PGAP1 PTGER2 ZNF345 POMT1 SIRPA MMP17 DGKZ HADHA PIKFYVE RC3H1 CLEC12B ACAA1
PIGT NPC2 SASH1 CLEC11A EGFL7 PARVG GRAP EXOG CYP2S1 LAIR1 P2RY8 RBM23

Down-regulated or lower (1425):
SNAPC2, ATP10A, APOC2, PGK1, SMYD3, NAT10, FAM199X, LANCL3, DNAJC21, NEXN, LIMA1, UBE2B, IVNS1ABP, UPB1, RFX3, CTSH, SARAF, HOXA5, SNU13, CEP85L, NFATC1, WDR70, RAB33A, SMIM3, PDGFB,
MICAL1, PRDX1, IGSF1, EDN2, MLST8, YOD1, MZT2A, PLD6, IFIH1, EIF3C, NIPSNAP2, RNF41, PMP22, TMEM69, MID1IP1, COPG1, MAP4K4, MX1, RBM22, CECR2, SERPINB6, CNBP, PDLIM1, THG1L, ELP2,
CD83, PLP2, PYGL, RBCK1, OASL, ABI2, SRPK3, TWF2, EXOSC4, NSA2, LYRM1, MAN1C1, YARS1, VSIG2, GJA1, NTRK1, FDPS, SLIT3, POLDIP2, FCER1G, CEP72, DDX60, PAPSS1, RESF1, BRD9,
FCMR, NDST1, SAMD9, KANK1, RNF144A, ARRDC4, CDT1, CHAC1, IQSEC1, ST6GALNAC6, MIER2, PAICS, ATF5, DDX59, BIN1, PNKD, CD300A, OPN3, CA9, RPL17-C18orf32, STK24, DROSHA, UAP1, HSPD1, EIF4EBP3,
DENND11, PTER, RIPK2, FSCN1, RBM38, ST6GALNAC2, CD70, AK6, AKR1C2, SESN2, IFI35, SEPTIN5, LETMD1, FCRLB, GABRG1, STAU2, HOXA4, CDC23, UGCG, ZCCHC3, COPA, AXL, CBX7, SNX25, IDH3G,
PDPK1, SLC7A2, PPP2R2D, RAMP1, ZYG11A, PLPP7, DDX10, IL31RA, CD48, VWA7, CAMKK1, ABCE1, ACSL3, ARPC4-TTLL3, CBR1, KANK2, QPRT, ORM1, TMEM219, TCERG1, REC8, HS3ST3B1, TGFB1, KARS1, EDEM1,
ADGRE5, CALB2, PKN1, OCSTAMP, EPRS1, EFEMP2, XBP1, CCR6, MSLN, EXOSC8, SATB2, SLC25A25, SHISA5, KCTD15, DACH1, ZNF521, KRTCAP2, SLC38A1, PACC1, SH3RF3, CMPK2, IFI44, LCN9, RFX5, NINL,
TSEN15, EPSTI1, IFNL1, NAMPT, NNT, TIMM9, OR2A1, THOP1, CD7, TEX264, SLA2, PCK2, ENPP2, GPC3, BDNF, TMEM231, PHF1, EPS8, OSCAR, LIMD2, GNL1, VEGFA, IARS1, NLE1, ULBP1,
FBN3, BCL2A1, NUP88, UBFD1, DLGAP3, GDAP1L1, RRN3, TCF15, ZNF143, CCL5, CDK9, TENT2, RASD2, TARS1, SOCS2, SEMA7A, DUSP5, CCT3, MREG, PDLIM7, SRP72, SPHK1, CLPP, PFDN4, RHBDD1,
APOL4, SLC1A4, C1QBP, ARRB1, MSX2, DDX49, KRT79, PGF, ZNRF1, EIF3M, FAF1, TAC4, GARS1, DHRS13, RTN3, WDR46, RAD50, CPNE7, LMBRD2, GOLGA8Q, LINGO1, PITPNM2, SLC38A5, CAP1, STC2,
RDH11, FBXO45, PSPH, MYOF, GOLM2, EPB41L4B, MTRR, LFNG, CEP120, CYB5R2, GRPEL2, TRIB1, RCN1, PIM3, NAA11, MRPL4, NECTIN2, PHF20, HADH, ADPRH, CEBPB, KREMEN1, TCP1, CLIC1, PUS3,
IRF1, EXT1, ANGPTL2, RNF14, BMP4, SUB1, PEA15, IL21R, PIH1D1, IGFBP4, UBE2L6, AMMECR1, MRPS30, RALA, SCMH1, ASPNAT, AGK, PMPCB, DDX41, BLMH, PNRC2, PNMA1, CYTIP, CYRIA, ARMH1,
IGLL5, ANKH, PLEKHG3, RTL6, BANK1, PGAP2, NR3C1, APBA2, ZNF530, TSC22D3, SEC24A, NDUFAF3, PTRH2, CACHD1, MAK16, CACNA2D4, AASDHPPT, MTREX, RLIM, SLC3A2, IKZF2, LRRC8D, CDHR1, MYL6B, UPP1,
UTP4, ATP5F1A, EVL, CCDC74A, RPS6KA2, STX1A, HSPA6, P2RX7, PYCR1, RELB, PEG3, RBM19, ECI1, HIC1, RUVBL2, TESC, STOM, NRTN, IRF2BP2, VGF, XKR8, EIF2AK2, CCT8, NRARP, MAP2K1,
COMMD3-BMI1, TEX19, CXCL11, CCDC92, MECR, DNAJA3, TXLNG, SARS1, SLC20A1, POLR3C, RGCC, AOC1, XCR1, CUEDC1, ELP5, DHX30, SGK1, SPTB, HSPA9, BIRC7, MRRF, ST3GAL4, SDC3, UTP14A, NDUFS6,
LILRB1, POU6F1, PUS7, ICOSLG, ACBD6, TNFRSF18, PECR, PLEKHA5, ARID3B, CLCN4, IRF4, ZNF532, UBE2M, COXFA4L2, LEPROTL1, SARS2, HRC, C11orf24, TRANK1, POLR2H, SEMA4C, FAM20C, ABCD1, NUP155, RSAD2,
ARHGAP23, AGXT, PWP2, SURF6, DEGS2, SERPINE1, DLX1, TOMM70, XAF1, NOG, CAMTA2, CENPV, TMEM237, USP27X, H2AC6, NAB2, TEX10, IL2RG, NMD3, CARS1, ALOX5AP, SUGT1, GALNT14, JAG2, GMDS,
SLC39A14, PARP14, GPR157, MRAS, HLA-C, DHX9, ITPK1, PLIN4, VWF, KCNN4, STK10, ZNF664, RBFA, CCDC71L, ETV4, CD55, SNRPN, IER5, EIF4H, THAP4, MEIS1, DNAJC7, RABGGTB, GNB2, PFDN6,
HERC5, ASCL2, EGR1, RPP40, TTC38, HES6, GRSF1, ISL2, SPMAP2, CD180, EFNA5, NES, QSOX2, EXO5, TVP23B, TENT4B, PPP2R5A, PDGFA, SCO2, EIF3D, DLL3, ERRFI1, EIF2S3, RTCA, GYPC,
ADSL, MAFF, NOLC1, PHLPP1, TNFRSF14, MCL1, IMP4, SARDH, ATAD3A, NOC2L, AXIN1, WAC, ARHGAP6, CXCL10, OAS2, PPP1R15B, FCGR2C, UTF1, PDCD2, PTP4A3, PCBP2, RANBP9, DALRD3, PCGF6, RO60,
SATB1, NOL7, CDC37, PPP1R18, CSTF3, IL4I1, TP53INP2, TAS2R30, IFIT3, YPEL3, CMTM3, GAS2L1, PKD1, ITGA6, DIMT1, MARCHF6, TMEM135, TNS1, RAB34, DNAJA2, IRF9, SHB, HOXA3, CCT4, NECAP2,
COL27A1, COX7A2L, ATP12A, PTPN13, ANGPT1, MRPL30, FAM89A, PLEKHA4, ZNF593, SRI, MAT2A, GNL2, RNF19B, ALDH1A3, DYNC1I2, RNF38, ARHGEF12, PCBD1, ZNF286A, CD99, CDKL1, IFIT2, UBA2, HOXA10, TRAP1,
PTPN6, RFXANK, HAX1, MARCKSL1, LPO, CGAS, UBE2I, MTRF1L, S1PR2, ITGAM, MTMR12, NSUN5, GARRE1, THOC5, FUBP1, EPHA2, AKIRIN1, PSMB8, SLX9, MRPL37, LOC102724023, KRT18, IFI16, DBN1, POLR1D,
FBXO22, IFI44L, MRPS27, FADS2, CSF1, GLS2, FAHD2B, SLC6A9, GOLGA2, CHCHD3, JAGN1, HSP90AB1, SLC6A12, BCL3, IL18, SH3PXD2A, MMP14, PRR7, GDF15, DACT3, NCOR2, OR56A4, TUBE1, TXNIP, NAT14,
UBTD2, ZFP36L1, RRP1B, TXNL1, SCD, TAF4B, ZBTB35, CD52, PRNP, CELF1, TRIP10, IL3RA, HASPIN, SBF2, ARHGEF3, SLC7A1, NSUN2, CHRNA5, HSPB1, RBM18, TLN2, NIM1K, YME1L1, DOK3, ZNF618,
SLC38A9, IL12RB1, MCUR1, TP73, PHLDA3, WARS2, ELOVL6, SPRY1, TMED5, GART, RTL8C, PLSCR1, DLX2, ZNF395, PDCD2L, SLC16A3, MEAK7, NFKBIL1, LAMC1, HSD17B12, NEDD4, LRPPRC, SHLD2, ITPA, PAQR7,
FYN, ZBED3, IFRD2, GPSM1, CNDP2, ISG20, PRKRA, ITPRIPL1, IPO4, SHFL, ADM2, H2BC12, RHOBTB3, ARHGAP18, FASTKD3, AKT3, CAPRIN1, AATF, ACACA, ADGRG3, CCNI, NUP205, MYO6, ZNF787, SORCS2,
SH3BP4, CDCA7, TRIM7, ICAM5, IFNGR2, TMEM154, HSPB7, ZCCHC7, TIMM44, RFTN1, CCT5, FBXO17, CLRN1, CEACAM21, WWC1, DNAJC1, LGALS3BP, RPAIN, RIN3, NIPBL, PDCL3, ARHGAP44, SARNP, AGAP1, HMX2,
LEPROT, PACSIN3, EPHB3, UNC5C, LY6E, MOV10, LDLRAD3, PUM3, NAA50, GLRX3, LPCAT3, KAZALD1, HIPK2, CCDC169-SOHLH2, SNTB2, ADAMTS14, N4BP3, GPIHBP1, DHX57, SURF2, CABLES1, GPR84, TBC1D16, PPP1R27, XPOT,
PLEKHN1, LPAR6, MEF2C, KDSR, GFPT1, OGFRL1, CDH24, METRNL, C1orf198, KGD4, SH3PXD2B, FPGS, NUP160, HLA-DRA, GAPDH, PHLDA2, TENT4A, PNCK, GSPT1, LDHA, SMYD2, KIF2A, PFKM, BZW2, FCRLA,
LPAR5, ST8SIA5, SLC27A2, MAML2, DNAH10, MBNL2, SLC39A6, LTAP1, RAMP2, CCT7, LARS1, SLC7A8, RHOBTB1, ALDH1L2, PCDHB11, TBCA, DDX42, BBC3, RUBCNL, SYTL3, AMOTL1, DAPK1, OSBPL3, TBC1D15, MCCC2,
DUSP28, ITGB5, SLC2A1, TCEA1, TCOF1, CCR7, ABCC4, SCLY, ASS1, ASNS, HSPA13, HSBP1L1, TNFRSF10B, MRPL36, DPH2, OTUD7B, ARMCX4, L1CAM, TMEM161A, SLC35D4, HTATIP2, CD109, LDHB, TRIM41, TUBA8,
HCK, PAIP1, NFKB2, NHERF2, MTHFD2, KDM5C, CUL4A, STEAP3, FKBP5, INPP4B, CCL28, COPS6, DOK7, CYP2R1, PSMG4, ZNF24, MELTF, HLA-DRB1, TACC2, MAN1A1, CCR1, HINT1, HOMER1, CDK14, ANXA6,
KRT86, DIS3L, BTBD1, PRDX5, GRPEL1, MCOLN2, DLAT, ZBTB46, PARP12, IER2, NEFH, PDE4A, KIF26B, ISG15, AGPS, TBCE, PKN3, GRB10, CCRL2, PTMS, ATG12, TSPYL1, RHEX, OCIAD2, PXMP2,
KAZN, CCR5, CUEDC2, S100P, PTPN7, AKR1A1, NCAM2, JUND, MICOS10-NBL1, RAB6A, PAG1, CLIC4, C9orf40, AHR, KHDRBS1, KLHDC4, TMEM268, COMT, ZMAT5, SYNGAP1, RNASEH2A, ZYX, HEG1, DST, FLOT1,
POLD1, CCNH, DDO, ACAP1, IFRD1, DKC1, MLLT10, PFDN2, GPT2, FZD9, RAP1GDS1, TJAP1, PDXP, CIMAP1B, CHD4, DDIT4, DCP1A, GOLIM4, CASKIN2, ERFE, CARM1, DCTD, HOXA11, MRPL55, BATF3,
MPO, LRATD2, PRELID3B, IFIT5, CCNG1, TMEM109, SEC14L3, NDUFAF2, SFXN4, OTULIN, ZNF518B, RCC1, WNT10A, QTGAL, ATP9A, OXCT1, SIGLEC1, ADAMTS7, DHX58, CANX, UTP6, SUN1, AEBP2, APOL6, DLL1,
RHBDL3, PLXNA1, ANKRD28, SEC24B, ACSL4, SET, SOCS3, MRFAP1, HELZ2, SLC25A4, TTC28, SSR2, PLEKHO1, HIGD2A, ERGIC1, GDI2, RTL8B, LSM8, NAXE, MMAB, VENTX, PCDHB16, ANGPTL1, DCTN4, PKDCC,
ACSL1, SAMD9L, MDH2, NONO, PHB2, NCS1, SDC1, CD151, AFF4, SERP1, SLC2A5, CTU2, TOMM34, FBXW11, DARS1, CASP7, GPHN, DEMA1, DZIP1, BOP1, MMP2, EXOSC1, TNFRSF8, FCGR2B, UQCRC2,
VLDLR, SPIN3, HOMER3, ATP5F1B, CISH, DYNC1I1, JUP, NTSR1, CST7, PTPRS, PIK3C2B, IL12RB2, GALM, RNF138, TNNT1, PUS1, DLGAP4, AACS, EMP3, CDC42EP1, CSNK2B, ASIC1, NIPSNAP1, MAGEF1, KRT81,
DUSP8, APOBEC3G, LRP12, C3orf80, MAGED2, FBXW10B, APBB1, RABEPK, ASCC1, XPO5, INHBE, DDX56, TEAD3, TMEM14C, C5orf24, DCTPP1, KSR1, NAP1L5, RAPGEF4, EIF4EBP1, SLC45A3, GNA15, INTS11, PHGDH, TRMT11,
SLC6A13, WARS1, MCTP1, SLC2A3, OAZ2, CNOT12, RNF145, PARP9, CCND2, CALCOCO2, ITGAX, HTRA2, MAP1LC3B, MSI2, CMSS1, PTGR1, NUFIP1, HBQ1, MYC, RAB17, KDM7A, SPIB, PKM, GTF2F2, IFNLR1,
MTFP1, MYLIP, RWDD4, HMX3, YBX2, ERV3-1, ZDHHC21, MTHFD1L, SNAPC1, RFX2, SERPINH1, NUP58, FAM241A, PNMA6A, RPRD1A, MRPL10, CAMLG, CHMP5, BHLHE40, ETV5, NVL, ANK2, DNMT3B, ZNF598, DDX54,
IL2RA, ZNF536, CDK4, ICAM1, UBE2D2, KLHDC7B, LONP1, NARS1, SOCS1, HSD17B8, NCK2, RBM15B, MRPL3, SIGLEC7, INPP5B, ZXDB, RAD23A, IKZF5, XIRP1, RIOK3, EIF2S3B, GTF2H3, APOL1, SERBP1, GJA3,
CCDC69, GIPC3, NPRL2, TERF2IP, SEPTIN8, SLC12A7, HSH2D, PDCD1, KCNH8, HNRNPLL, USP18, DDX19B, CD44, KIZ, LMAN1, DNAJC2, DTX3L, KCNG1, WDR41, NOB1, MX2, ADAMTS10, FGFR3, CHSY1, ARF6,
PFKFB2, EIF2B3, EDIL3, CSRP3, NUDT8, GBE1, TNIP1, HSPA4, TRPV2, C18orf54, KIF21B, ELOVL4, CD177, GOLPH3, PA2G4, IL32, CD3D, STRBP, MAP3K21, CCDC51, SLC7A5, KCNMA1, PLAUR, PCBP1, VDAC2,
HAUS4, SLC37A1, SLCO4C1, BCL2L2, MUC1, RBM34, LAP3, BCAT1, SMAD2, RNF113A, WDR74, TMEM235, RPL36AL, SMIM1, HARS1, NFIX, CCNB1IP1, PGAP4, SLC43A1, ACTG1, AARSD1, ZNF512B, DHODH, PRPF19, ATF3,
OR6K3, AARS1, HLA-DQB2, PSAT1, KPNB1, LYAR, GGT5, TM6SF1, STON1, IFITM1, AIDA, SH2D2A, ATF4, BAZ1B, MXI1, LPIN3, SREBF1, CCDC86, ADNP2, CCM2, IFIT1, CDC123, CARD9, MAPK11, TMA16,
SNX2, SLC6A8, DR1, NTHL1, ANAPC10, SH3D19, BUD31, PIM2, STON1-GTF2A1L, NOA1, DNAAF5, CCND1, HOXA7, CFH, SLC38A2, RSL1D1, ECHDC2, ZNF485, CHRNA6, CCT2, NRROS, LMO2, BMP8A, EIF2A, PLEKHF1,
MAPK12, RNF187, POLD2, PLAU, LZTS1, OAS3, POLR1E, IPO5, FXR1, IFI6, GBP4, SV2B, CPED1, LCP2, TTC33, UBXN10, EDA2R, SLFN5, HPCAL1, GALP, SLC22A16, CYP2W1, PBX3, USP48, HS6ST1,
DNAJC19, STAT1, EMID1, LYRM7, EIF3J, GPRC5C, GCAT, ABHD17C, PRR3, TRIB3, VDAC1, SORD, NCOA3, NR4A1, TRIM16, ADORA2A, CLPTM1L, RBM10, LTBP3, ERAP2, PARVB, ADGRB1, ZNF117, SDC2, GRK2,
CLYBL, MARS1, PSTPIP2, SUOX, COPB1, TYRO3, SORT1, PSME2, RSL24D1, SLC1A5, HDHD2, DPYSL2, PRPS2, PVR, CALHM3, EIF2S2, OAS1, TOMM20, CAMKK2, ECHDC3, PSMB9, NPM3, BIN2, NOTUM, DDIT3,
PPM1E, FOSL1, STK25, JDP2, EPS8L2, PSMG3, NPIPA2, PTCD2, PLCXD1, ARHGEF7, MRPL45, LMO1, MUS81, GMPS, AIFM2, AHCTF1, CCPG1, CSNK1E, IPMK, CAMK1, RPF2, HVCN1, ALOXE3, ATP8B2, SUSD3,
NPM1, RHOA, SMIM10, CEBPG, EIF1, SLC12A8, SIAH2, MRPS15, ANXA11, AKR7A3, PFKP, ADCY8, DUSP4, BEX2, TVP23C-CDRT4, DNAJB6, GNG8, SLC25A15, OTOF, KIF13B, CTTN, BRIX1, HEYL, IRF7, ERC2,
CCDC74B, MRPS31, APOC1, AVPR2, KLK1, IL15RA, SSB, FRMD4B, ENO1, TOX2, CDC42SE1, NAV2, UXT, UCHL5, NFKBIZ, HDIP1, KCNE1, LOC102724560, FASTKD4, CHST7, TUFM, PHF10, ANXA8L1, FLNC, EXOSC5,
DHRS3, CHST11, TMSB10, UBXN1, HERC6, AGPAT5, CPZ, EEF1A2, CD163L1, GUCY2F, GNAS, S100A10, ATIC, NPIPA9, TPD52, DPYSL3, SHMT2, ALOX12, PTPN14, STK39, CNOT10, CTDNEP1, CISD1, DENR, SOAT2,
COASY, PTK2, EPOP, APLN, MISP, NLRP12, ZNF622, NCAPG, HOOK2, AP2A2, TMEM97, TLE5, PPTC7, TMEM161B, BTK, RNF157, CSNK1A1, FAM50A, PINLYP, DUSP12, TMC6, UBE3C, CARD10, MB, B4GALT1

Gene list: GSE185519 1 V 2 GILTERITINIB HUMAN
Study: GSE185519
